Organism: Homo sapiens
Source: Enrichr library RNAseq Automatic GEO Signatures Human
Set type: genes differentially expressed between conditions of a GEO RNA-seq study

Up-regulated or higher (250):
PADI4, MARCO, PITPNM3, CLEC1B, COL25A1, LRAT, LIME1, ZGPAT, DGCR5, SLCO1B7, SLC6A19, DSE, FYN, CNTN1, JCHAIN, RDH5, CAMK4, PLAC8, PLPP3, SLC6A12, STAB2, GLYAT, GPR153, F3, ATP13A4,
CYP1A2, TMEM132E, PRSS53, CCL14, CXCL12, DOCK8, MYO10, FOS, CD4, IGF1, LIFR, SPSB3, CLRN3, GNRH2, LTK, MYLK, PRKAR2B, FEZ1, SLC5A1, REPS1, LRRN1, VPS37B, KRTCAP3, TAMALIN, GDF2,
KRT19, CETP, PDZRN3, CYP4V2, RCAN1, BMP6, GRHL2, CD244, SMAD6, PTPN13, KMO, CPEB3, GPM6A, DPF3, CCL3, HHIP, GADD45B, GYS2, LILRB5, AKR7A3, OLFML3, PDE2A, RIPOR3, TCIM, CRHBP,
CHRM2, DSCAM, RP11-545J16.1, PROM1, SVEP1, BRINP1, CD226, CYP2A7, SRPX, OIT3, C6, RBMS3, RP4-583P15.15, PROZ, ASS1P2, DPPA2P4, TIMD4, CYP4A22, CYP2C8, LRRC55, ANXA3, DBH, BMP10, MOGAT2, ARHGAP15,
TH, CLSTN2, BMP5, SPSB4, RSPO3, ESRRG, OAT, HGF, C1QTNF1, INMT, SIGLEC11, VSIG2, LRRTM3, KCNJ15, SAMD4A, CLEC4M, GNA14, ASS1, NXF3, MMP7, C14orf180, CNDP1, FCN3, ST6GAL2, EPB41L4A,
MAMDC4, MTND4P20, KBTBD11, IRF8, SFRP5, TUBE1, AADAT, IRAK3, ABCA8, ST8SIA6, EGR1, VIPR1, ITLN1, UROC1, CCBE1, TRPV1, RP4-669P10.19, B3GAT1, CLEC12A, RCL1, ECM1, MRO, ITGA9, CFP, AC096949.1,
HMGCLL1, DIRAS3, CD1D, IGHV3-7, FCN2, SLCO1B3, ARK2C, ADH4, TERB2, LRCOL1, DLEC1, NTF3, CALR4P, CA14, RP3-342P20.2, ID2, PAMR1, MRPS36P4, SYTL5, KAZN, SPATA18, GNMT, TSHR, CR1, CYP2C9,
PDE7B, NAT2, CLEC4G, NUDT10, IL33, CLTRN, DMGDH, IGLV6-57, PTK2B, FOSB, BEX1, CYS1, MME, IDO2, EHD3, PTH1R, ZNF385B, PDGFRA, FAM180A, NLRP3, LCAT, ADAMTS13, LPA, ASPG, NOL4,
SH3YL1, TTC36, NPY1R, SLC1A2, SOCS2, IGLV2-14, HAAO, ASPA, PPBP, FCGR2B, SACK1F, CNTN3, CLDN10, DACH1, TLR4, ARHGAP10, KCTD9P4, STEAP4, INSYN2B, ANGPTL6, PELI2, GABARAPL1, PLXNA4, BCO2, SS18L1,
CNKSR1, DNAJC12, NR1I3, EFNB3, EXOC3L4, CXCL14, INS-IGF2, NAAA, IGKV2-30, MT1G, FREM2, DCN, DNASE1L3, TLE4, CYP3A43, CBFA2T3, SFRP1, NDST3, RANBP3L, LHX2, ANKRD37, HAND2, FRMD4B, PTGS2, COLEC10

Down-regulated or lower (250):
PSMC4 IQGAP3 OSGIN2 HSP90AB1 SPON2 PRAMEF33 SNHG33 C12orf75 ROBO1 MRPS12 ELOVL1 GPX2 PLBD2 TMEM150B RAB5IF PPFIA3 SLC35C1 VNN2 RP11-618I10.2 EIF4EBP1 HSPA5 TBC1D16 LBP TMEM74 ZFAND3
HES6 CLDN15 LRRC59 KPNA2 CKAP4 HEXB IGF2BP2 LPL PLVAP CNOT11 CENPF CIB2 SLC38A12 CTD-2299E8.1 PSMD11 HEXA AFF3 GFPT1 CPD NSF MARS1 CRP PRXL2B ITGA5 SQSTM1
GPRIN1 CSTA H1-0 CASTOR2 SRPK1 TUBG1 HOXD8 DSG2 ACLY SPSB1 ONECUT2 CHML CDC25B TUBB2A ITGA6 AL513412.1 PTGFR HYOU1 TFIP11 KCTD14 AKR1B10 TRMT6 RAP2A GRPEL2 HSPB1
ATL3 SRPK2 EBF2 TEAD2 TPGS2 ME1 TAF9 PSME3 E2F1 PIGT CAP2 TGM3 TOP2A SNRPB RHOC MDK HKDC1 SLC35F6 FSIP1 ANKRD52 ANLN ABCB8 ANKRD27 SCD SPC24
TMEM38B GARS1 TXNRD1 S100P PBK PLOD3 LAMC1 HLTF FIBP IRAK1 SLC38A1 UCK2 TXLNA BLTP2 OLFM2 GNAZ NARS1 PSMD1 NIPA2 ANO5 PIK3C2B PTGFRN BLOC1S3 PSMD14 ABCF2
TTC9 TPST2 SAE1 LRRC42 BICDL1 EIF2S2 TBCE TARS1 WNT5A FER1L6 TRIM55 GPC3 BRMS1 EPRS1 LANCL1 PSMD2 SPINK5 MYH14 LPGAT1 DEPDC1 NHSL3 CDKN3 ADM2 PSMD4 NBPF22P
PNKD KIF20A INPPL1 FAP TWF1 ATIC CELSR3 CKAP2 CD24 CCDC86 PEDS1-UBE2V1 TAGLN2 AURKA UGDH TUBA1C MLEC FOXD2 YARS1 CTD-3138B18.4 UGT2B11 BAIAP2L1 STIP1 HTATIP2 PYGB ECT2
PLCB1 SPP1 ENO1 PLOD1 FGF21 GPR158 UBIAD1 YIF1B ERMP1 YIPF1 AP1S1 SPINK1 HSPA4 ALG3 AAGAB MAP2 PRAMEF4 UBE2S GALK2 WDR45B NOTCH3 DCTN2 LEO1 NPAS2 NEB
SPARCL1 CFL1 RTN3 SARS1 CDC25C DNAJC6 KLHL5 FLOT1 CEP131 TMEM41B ILRUN PCBP4 GGH TKT B3GAT3 XPOT CTSA ZMPSTE24 VSIG10 P4HA2 MANF MGAM2 UBE2Q2 NME1 ZBTB18
TMBIM1 ELOVL5 ENAH GTF2IP4 ADAM15 POLR1A GTF2IP1 WSB2 SLC25A39 HDAC11 C17orf58 ANO10 SACK1D GOLM1 IGSF3 TMEM9 GPI CCNB1 DNAJB11 KLHL29 KIF4A UNC45A IARS1 MTOR PEG10

Set: Analyses Panel Transcripts Construction GSE128274 1
Study: GSE128274
